# Srf homozygous Srf mutant 81 (non-binding Srf treatment) mouse GSE1948 sample 1396

Organism: Mus musculus
Source: Enrichr library Gene Perturbations from GEO
Set type: genes differentially expressed after knockdown, knockout, mutation or overexpression of the named gene
Resource: http://www.ncbi.nlm.nih.gov/geo/

Up-regulated or higher (231):
Aars1, Abcf1, Alg3, Anapc11, Anln, Arglu1, Arl14ep, Asns, Atf4, Atp5po, Atp6v0e2, Atp6v1a, BC037034, Bcat1, Brca2, Cars1, Ccnf, Cdc16, Cdc5l, Cebpa, Chchd10, Chd4, Ckap2, Clk1, Cnot1,
Cox7c, Cpt1a, Creb3l1, Csnk1a1, Daxx, Ddit4, Ddx5, Dhx30, Dnmt3a, Dync1i1, Ect2, Eef1a1, Efna3, Eif1, Eif2s2, Eif3c, Eif3d, Eif4a2, Eif4ebp1, Epn1, Etf1, Fasn, Fbxo15, Fgf4, Fn1,
Fscn1, Ftl1-ps2, Gapdh, Gars1, Glg1, Gm10709, Gm15772, Gm4983, Gm6570, Gm7426, Gm7775, Gpr50, Grb7, Gsk3a, Gsta4, H2ac6, H2az1, H3c11, H3f3b, Hba-ps3, Hck, Hcn2, Helb, Hgs, Hif1a,
Hmgb1, Hmgn1, Hmgn5, Hnrnph1, Hsp90aa1, Hsp90ab1, Hspa9, Hspd1, Huwe1, Iars1, Ift88, Jarid2, Jund, Kdm3a, Kdm3b, Kif1c, Klf2, Klf4, Kpna2, Lamtor3, Ldha, Limk1, LOC100048884, Lrpprc, Lypla1,
Marchf5, Mars1, Mcm5, Mcrip1, Med27, Mki67, Mrps14, Mrps31, Mt1, Mt2, Mthfd2, Napsa, Nasp, Ndufa5, Nid2, Nip7, Nomo1, Nrbp1, Nucleolin, Oaz1-ps, Oc90, Parp1, Pax4, Pcdha12, Plxna3,
Pml, Pnrc2, Polr2a, Polr2l, Ppia, Ppp2r2b, Ppp2r5a, Prc1, Prdx1, Psat1, Psmd5, Ptma, Lars1, Racgap1, Rack1, Rnf208, Rnf26, Rpl10, Rpl12-ps1, Rpl13, Rpl14, Rpl19, Rpl21, Rpl27a, Rpl34,
Rpl37, Rpl37a, Rpl41, Rpl5, Rpl6, Rpl7a, Rpl8, Rplp0, Rplp1, Rps12, Rps15a, Rps16-ps2, Rps18-ps6, Rps19, Rps2, Rps23, Rps24, Rps26, Rps27a, Rps28, Rps3, Rps3a1, Rps4x, Rps5, Rps7,
Samd10, Scd2, Sct, Sdhd, Sec16a, Sema4f, Sf3b2, Sgk1, Shkbp1, Slc22a12, Slc25a15, Slc25a5, Slc3a2, Slc7a5, Smarcc1, Smc4, Spats2, Sprr2g, Sprr2j-ps, Srsf2, St6galnac2, Stmn1, Surf4, Svil, Tdp2,
Tfcp2l1, Tgif1, Timm13, Tmem131, Tmem41b, Tnpo2, Tnpo3, Top1, Top2a, Tpt1, Trim28, Tro, Tuba1b, Tuba1c, Ubb, Ubc, Upp1, Uqcrh, Usp48, Usp9x, Vps35, Ybx1, Yes1, Yipf4, Ywhab,
Zfp292, Zfp42, Zfp960, Zfp982, Zic3, Zmynd11

Down-regulated or lower (369):
1810009A15Rik Acta1 Acta2 Actb Actg1 Actg2 Actn1 Actn4 Adrm1 Akr1a1 Aldh2 Anxa1 Anxa2 Anxa3 Ap2m1 Apex1 Apoe App Arf1 Arpc3 Atox1 Atp5f1c Atp5f1e Atp5mj Atp5mk
Atp5pf Atp6v0c Atp6v0e Banf1 Basp1 Bax Bcap31 Bcar1 Bcl3 Bdkrb1 Bdnf Bex1 Bex4 Bmp4 Brk1 Bsg Btf3 Bzw2 Calm1 Capn2 Capns1 Capzb Ccn2 Cct3 Cd81
Cd9 Cdc123 Cdc26 Cdc37 Cdc42 Cdk4 Cdk9 Cdkn1c Cfl1 Chmp2a Chrac1 Ckap4 Ckb Cks1b Cldn4 Clic1 Clmb Cnbp Cnn2 Coa3 Cog6 Col18a1 Col4a1 Commd6 Cops4
Cops9 Coro1c Cox6c Cox7a2 Cox7b Crtap Csnk1g2 Csrp1 Csrp2 Cst3 Cstb Ctsd Ctsl Cuedc2 Cyb5a Cyb5r3 Cyba Cyc1 Dctn2 Dctn3 Dctpp1 Ddb1 Dmtn Dscaml1 Dstn
Dynll1 Eed Eef1b2 Eef2 Ehmt2 Eif2s3y Eif3k Elavl1 Emc8 Emp1 Erdr1x Erh Esd F11r F2rl1 Fcf1 Fkbp4 Folr1 Gabarap Get3 Gja1 Gldc Glmp Glrx3 Gm10221
Gm10845 Gm11353 Gm11847 GM19286 Gnai2 Gnas Gnb2 Gng5 Golga7 Gpx4 Grcc10 Grk6 Gsn Gtf2a2 Gtf2f2 H2ax H3f3a Hbegf Hcfc1r1 Higd2a Hikeshi Hint1 Hk1 Hmgb2 Hmox1
Hnrnpa2b1 Hnrnpd Hnrnpl Hoxd9 Hspa5 Hspe1 Id1 Ier2 Ifitm2 Igf2 Igfbp2 Ipo5 Itgb1 Jagn1 Klf5 Krt18 Krt19 Krt8 Lamtor5 Laptm4a Lefty1 Lgals1 Llgl2 LOC674800 Lrrc59
Lsm3 Lsm7 Ltbp4 Mad2l1 Mafk Manf Marcksl1 Mbd3 Mdh2 Med28 Mest Mfge8 Micos10 Micos13 Mkrn1 Mprip Mrpl24 Mrto4 Myadm Myl12a Myl12b Myo1c Ndufa11 Ndufa7 Ndufa8
Ndufb5 Ndufb8 Ndufb9 Ndufv2 Nedd8 Nf2 Nhp2 Noct Nop56 Npm1 Npm3 Nt5dc2 Nutf2 Id3 Pawr Pcbp1 Pfkl Pfn1 Pgk1 Pgls Phb2 Phlda2 Phlda3 Phldb2 Pim1
Pim3 Pip5k1c Pkm Plat Plin2 Plp2 Pmm1 Pnp Pomp Pou5f1 Ppib Prdx6 Prkcsh Prmt1 Prnp Psma2 Psma3 Psma4 Psma5 Psma6 Psma7 Psmb1 Psmb2 Psmb3 Psmb4
Psmb5 Psmb6 Psmb7 Psmd14 Psmd8 Psme3 Ptprf Pus1 Pmp22 Rabac1 Rac1 Rad21 Raly Ran Ranbp1 Rbbp4 Rbbp7 Rbm3 Rbms1 Renbp Rhox5 Rnaseh2c Rnps1 Rpa1 Rpl10a
Rpl13a Rpl22l1 Rpl23a Rpl27a-ps4 Rpl36 Rpl39l Rpl7 Rps10 Rps25 Rtraf S100a10 S100a11 S100a13 S100a6 Sarnp Sars1 Sat1 Sec13 Sec61g Selenoh Sem1 Senp3 Serpinb6a Serpinh1 Set
Sf3b5 Sgip1 Spp1 Sidt2 Skp1 Slc25a4 Slc2a1 Slc7a7 Snrnp25 Snrpd1 Snrpd2 Snrpd3 Snrpe Snrpg Snu13 Sox11 Sparc Srm Srp14 Ssr2 Sstr3 Stip1 Suclg1 Sugt1 Sumo3
Swi5 Syngr1 Syt8 Tagln Tbca Tceal9 Tesk1 Timm23 Tkt Tmed2 Tmem160 Tmod3 Tmsb10 Tmsb4x Tomm20 Tomm5 Tpi1 Tpm4 Trp53 Tsc22d1 Tuba1a Tuba3b Tubb5 U2af1 Ube2n
Ube2r2 Ube2s Ubl3 Uqcc2 Uqcr10 Uqcr11 Uqcrb Uqcrc2 Uqcrq Usp7 Utf1 Vps28 Vps29 Wdr1 Wls Xpo7 Ybx3 Ywhaz Znrf4

Study: GSE1948
